# CPC013 HCC515 6H-f9428-10.0

Organism: Homo sapiens
Source: Enrichr library LINCS L1000 Chem Pert
Set type: genes differentially expressed after treatment with a drug or compound
Resource: https://clue.io/

Up-regulated or higher (72):
- ATP6V0E1 (ATPase H+ transporting V0 subunit e1)
- SMNDC1 (survival motor neuron domain containing 1)
- ADH5 (alcohol dehydrogenase 5 (class III), chi polypeptide)
- CEP290 (centrosomal protein 290)
- RAE1 (ribonucleic acid export 1)
- FAM234B (family with sequence similarity 234 member B)
- NRG1 (neuregulin 1)
- DNAJA2 (DnaJ heat shock protein family (Hsp40) member A2)
- RPA1 (replication protein A1)
- PPIG (peptidylprolyl isomerase G)
- DYRK1B (dual specificity tyrosine phosphorylation regulated kinase 1B)
- ARID4B (AT-rich interaction domain 4B)
- ARHGDIA (Rho GDP dissociation inhibitor alpha)
- DEFB1 (defensin beta 1)
- IL16 (interleukin 16)
- CREBBP (CREB binding lysine acetyltransferase)
- BTBD2 (BTB domain containing 2)
- ARFIP1 (ARF interacting protein 1)
- EPS15 (epidermal growth factor receptor pathway substrate 15)
- WNT7A (Wnt family member 7A)
- MBNL1 (muscleblind like splicing regulator 1)
- CLSTN3 (calsyntenin 3)
- IGFBP1 (insulin like growth factor binding protein 1)
- EXT1 (exostosin glycosyltransferase 1)
- RRAGA (Ras related GTP binding A)
- CDK19 (cyclin dependent kinase 19)
- NIPSNAP1 (nipsnap homolog 1)
- ITGA5 (integrin subunit alpha 5)
- REEP4 (receptor accessory protein 4)
- EDA2R (ectodysplasin A2 receptor)
- EDEM1 (ER degradation enhancing alpha-mannosidase like protein 1)
- GUCY1B1 (guanylate cyclase 1 soluble subunit beta 1)
- CAPN1 (calpain 1)
- SLCO5A1 (solute carrier organic anion transporter family member 5A1)
- CCNB2 (cyclin B2)
- GNAT1 (G protein subunit alpha transducin 1)
- ARMH3 (armadillo like helical domain containing 3)
- DPT (dermatopontin)
- ADGRG1 (adhesion G protein-coupled receptor G1)
- ARSL (arylsulfatase L)
- NPY (neuropeptide Y)
- HAVCR1 (hepatitis A virus cellular receptor 1)
- ZNF83 (zinc finger protein 83)
- BTF3P11 (basic transcription factor 3 pseudogene 11)
- ZNF821 (zinc finger protein 821)
- HS3ST3A1 (heparan sulfate-glucosamine 3-sulfotransferase 3A1)
- TM4SF1 (transmembrane 4 L six family member 1)
- XK (X-linked Kx blood group antigen, Kell and VPS13A binding protein)
- PCM1 (pericentriolar material 1)
- ERG (ETS transcription factor ERG)
- NPHP4 (nephrocystin 4)
- CDK10 (cyclin dependent kinase 10)
- ECEL1 (endothelin converting enzyme like 1)
- DTNA (dystrobrevin alpha)
- ANO10 (anoctamin 10)
- GUCY1B2 (guanylate cyclase 1 soluble subunit beta 2 (pseudogene))
- SOX11 (SRY-box transcription factor 11)
- NPEPL1 (aminopeptidase like 1)
- LGI1 (leucine rich glioma inactivated 1)
- GAPDH (glyceraldehyde-3-phosphate dehydrogenase)
- ARID5B (AT-rich interaction domain 5B)
- PKLR (pyruvate kinase L/R)
- CAPRIN1 (cell cycle associated protein 1)
- TRIM13 (tripartite motif containing 13)
- WIPF2 (WAS/WASL interacting protein family member 2)
- RGS5 (regulator of G protein signaling 5)
- RB1 (RB transcriptional corepressor 1)
- ACAA2 (acetyl-CoA acyltransferase 2)
- RREB1 (ras responsive element binding protein 1)
- WSB2 (WD repeat and SOCS box containing 2)
- STX1A (syntaxin 1A)
- APEH (acylaminoacyl-peptide hydrolase)

Down-regulated or lower (53):
- ABHD6 (abhydrolase domain containing 6, acylglycerol lipase)
- ADCK2 (aarF domain containing kinase 2)
- AGL (amylo-alpha-1,6-glucosidase and 4-alpha-glucanotransferase)
- AHSA1 (activator of HSP90 ATPase activity 1)
- ANKRA2 (ankyrin repeat family A member 2)
- APOC4 (apolipoprotein C4)
- ASGR2 (asialoglycoprotein receptor 2)
- ATAD2 (ATPase family AAA domain containing 2)
- ATP2A3 (ATPase sarcoplasmic/endoplasmic reticulum Ca2+ transporting 3)
- BAG3 (BAG cochaperone 3)
- BHLHE40 (basic helix-loop-helix family member e40)
- BLTP1 (bridge-like lipid transfer protein family member 1)
- BNC2 (basonuclin zinc finger protein 2)
- BRCA2 (BRCA2 DNA repair associated)
- CALU (calumenin)
- CARMIL1 (capping protein regulator and myosin 1 linker 1)
- CAT (catalase)
- CD24 (CD24 molecule)
- CDC14B (cell division cycle 14B)
- CDT1 (chromatin licensing and DNA replication factor 1)
- CHRNG (cholinergic receptor nicotinic gamma subunit)
- CNOT4 (CCR4-NOT transcription complex subunit 4)
- CPA2 (carboxypeptidase A2)
- CPNE6 (copine 6)
- DIPK2B (divergent protein kinase domain 2B)
- DNASE1L1 (deoxyribonuclease 1 like 1)
- DPY19L2P2 (DPY19L2 pseudogene 2)
- EPHA3 (EPH receptor A3)
- ERVMER34-1 (endogenous retrovirus group MER34 member 1, envelope)
- FAM149B1 (family with sequence similarity 149 member B1)
- FBXO38 (F-box protein 38)
- FGF5 (fibroblast growth factor 5)
- GABRP (gamma-aminobutyric acid type A receptor subunit pi)
- GMPPA (GDP-mannose pyrophosphorylase A)
- GNL3L (G protein nucleolar 3 like)
- HADHA (hydroxyacyl-CoA dehydrogenase trifunctional multienzyme complex subunit alpha)
- ITGB5 (integrin subunit beta 5)
- KCNA6 (potassium voltage-gated channel subfamily A member 6)
- KNOP1 (lysine rich nucleolar protein 1)
- NRCAM (neuronal cell adhesion molecule)
- PDIA5 (protein disulfide isomerase family A member 5)
- SMC1A (structural maintenance of chromosomes 1A)
- SUB1 (SUB1 regulator of transcription)
- ZNF783 (zinc finger protein 783)
- ZNF787 (zinc finger protein 787)
- ZNF79 (zinc finger protein 79)
- ZNHIT2 (zinc finger HIT-type containing 2)
- ZNHIT3 (zinc finger HIT-type containing 3)
- ZNHIT6 (zinc finger HIT-type containing 6)
- ZSCAN12 (zinc finger and SCAN domain containing 12)
- ZSCAN16 (zinc finger and SCAN domain containing 16)
- ZYX (zyxin)
- ZZEF1 (zinc finger ZZ-type and EF-hand domain containing 1)
